OGT
Homo sapiens, Harmonizome dataset LINCS L1000 CMAP CRISPR Knockout Consensus Signatures

O-linked N-acetylglucosamine (GlcNAc) transferase. This gene encodes a glycosyltransferase that catalyzes the addition of a single N-acetylglucosamine in O-glycosidic linkage to serine or threonine residues. Since both phosphorylation and glycosylation compete for similar serine or threonine residues, the two processes may compete for sites, or they may alter the substrate specificity of nearby sites by steric or electrostatic effects. The protein contains multiple tetratricopeptide repeats that are required for optimal recognition of substrates. Alternatively spliced transcript variants encoding distinct isoforms have been found for this gene. [provided by RefSeq, Oct 2009] (NCBI Entrez Gene Database, 8473)

Link: https://ncbi.nlm.nih.gov/gene/8473
Set type: gene perturbation
Association: gene-gene associations by differential expression of gene A following perturbation of gene B
Measurement: gene expression by L1000 assay

Increased expression (250):
GNAS, SSBP2, MAP7, PROM1, MGP, FABP7, CDC20, SELENOP, A2M, RGS5, FCGBP, MYH11, CEACAM5, SCRG1, COL9A3, ZDHHC6, SOBP, KANK2, PEG3, RHOBTB3, GPM6A, ACTG2, SORBS1, NFASC, F3,
MAOB, SYNM, IGFBP5, PCDH9, GOLGA8H, SMARCA1, CD99, CXCL12, FRZB, GPC3, ALDH1A3, FTO, XPO7, ANXA6, TMEM255A, PRKCA, CES1, MYO5C, EDN3, NFATC3, PTCH1, S100B, WWOX, ABAT, IMPDH2,
CASP10, NES, CLCA4, MSX1, MTUS1, FHL1, GPM6B, ASCL1, SORL1, RPS4Y1, RNF130, NR2F1, TIMP3, NCAM1, TMT1A, PRKD3, COLEC12, WASHC4, MAF, CHGB, ABCG2, PCOLCE2, SPARC, ID4, DLK1,
DHTKD1, FABP1, SFRP1, TNS1, LPP, AKAP8, TGFBR3, NID1, TENT5A, PITX1, RBBP4, MEN1, MAB21L2, METRN, PDGFD, PLPP3, TCTA, DCHS1, ESD, TMX4, FEZ1, NPEPL1, EPRS1, BAALC, CPE,
PBX1, SOX10, TPPP3, MST1, ABCA8, PDIA3, NRN1, SLC26A2, SORBS2, PCOLCE, PODXL, FNBP1, PDLIM3, DHFR, ANGPT1, FXYD6, ITM2C, GSTT1, SEPTIN9, MAP2K6, ARID4A, PER3, ITM2A, MTARC1, SRPX,
FBLN5, MXI1, FMO2, PLLP, SDC2, RET, HEY1, STON1, INAVA, EIF2S3, JAM3, IGLL1, IL17RB, ALDH6A1, DHRS11, CHST11, DUOX2, SUCLG2, COL4A6, HSP90B1, PLP1, RAB25, IQGAP2, SNHG14, DPYSL3,
NEBL, FAXDC2, MAGEA3, NTRK2, ACTB, SLC24A3, LY6D, PLA2G2A, CCNG1, SRSF6, PAX6, CREB3L2, NCOA1, GLT8D1, DLST, GRB14, PUF60, NR2F2, DIXDC1, PRDX2, SPRY2, BEX1, DHRS3, NOVA1, LRRN3,
MELK, EPN2, ADH1B, FERMT2, HEY2, ARHGEF9, ITGA6, IL13RA2, AGT, SPRY1, PLN, ITIH5, MAN1C1, TFPI, CHPT1, GPX3, HNRNPL, RBM34, TBC1D1, HSP90AA1, SPINK2, MPPED2, KCNQ2, NDRG2, MDH1,
MID1, ALDH1A2, PPP2R2B, GAP43, THYN1, MTMR11, SERPINB6, ATP9A, PPP3CA, LANCL1, NFIB, GPSM2, PLK1, LMO2, MUC4, PRUNE2, FGFR3, HS3ST1, GNPAT, ATP1A2, MIA, ALDH9A1, ZMIZ1, AQP1, GRHPR,
CH25H, MAGI2, UQCRC2, ICMT, WASF2, GFAP, RIOX2, ACTA2, NPTX2, CSRP2, APOA2, OLFM4, HBB, HMGB1, BMPR1A, HNRNPA3, PHYH, THOC2, ENO1, COBL, ANK2, GOLM1, GET1, PCSK1, ACKR3

Decreased expression (249):
S100A9 GJA1 BASP1 CXCL13 GADD45A TIMM22 CXCL9 TXNDC9 TNNT1 PTGS2 S100A8 TUFT1 CXCL10 THBS1 CHAC1 EVI2A IL7R LY96 PHLDA2 CCL20 IL32 CKS2 ASNS CXCL11 KRT17
RELB CTSD SGK1 H2BC5 P3H2 CD55 STC2 CITED2 NNMT SLC38A1 FTH1 PTK2B HTRA1 CXCL2 FXYD3 MICAL2 ALOX5 IPO13 BIRC3 SERPINA1 PAK1 CSTA PLEKHM1 CHI3L1 XIC
CEMIP NXN BIK IDO1 H2BC12 CCN3 CSF2RB CEBPG HSPA1A AZGP1 ANXA3 CFB MCTP1 CDKN1A TBC1D9 FGFR1 GPR137B SERPINB2 CXCL8 FBN2 GBP1 TPSAB1 LRRC15 PRKCI RGS2
SNAI2 TYMP TNFRSF12A WARS1 PYCARD PIK3CA MRPS12 SLFN12 ALOX15B SLC7A11 TNFSF10 IER5 CLGN PAWR SCO2 DHCR24 ATP2B1 PLXNC1 HDAC9 PLEKHF2 CHIC2 MMP1 JUNB RTN2 H2AC6
PSTPIP2 ECT2 LRP12 ACSL4 RGS4 TES ADAM9 TRAPPC6A VEGFA KLF10 IRAG2 HSPH1 RRS1 STXBP6 SLCO3A1 ODC1 HSPB1 CYBB SYNGR3 LYRM4 NEDD9 EREG RALA SOCS1 BCL2A1
DSP TACSTD2 APOC1 CCL5 NAMPT EEF1E1 ABCC4 CEL SERPINB7 ZNF593 EMC6 NAV3 PRKAR2B CLDN1 ELOVL4 SOD2 NFE2L3 MMP9 TSPO ATG101 TCIM GCA PERP FCN1 UQCR11
CD38 CD86 KIAA0930 UPP1 ACSL1 RASGRP1 NOX4 MNDA GCH1 NEFH POP7 SRGN CYP27B1 GPNMB FADS3 FPR1 DGKZ KLK7 JAG1 WT1 VEGFC GPRC5A CYP1B1 KLK10 ITGAV
TMEM14B ELF4 NAT1 GPX2 SLC7A8 NCF2 TGFB1 LBH PLK2 LCE2B HSPA6 SLC3A2 STXBP2 KLK5 SPTSSA H2BC9 PSAP GOLT1B SLC25A14 COMP UVRAG MAD2L1 HLA-DOB NRBF2 UCHL1
GLRX RND3 RAB38 FIS1 CAV1 GSTP1 EXT1 KLK11 KRT7 PDCD10 SAR1B GLRX2 AKR1B1 WTAP SERPINH1 CPSF4 CKM CASP8 ANO3 PTRH2 TMEM134 SLC30A1 LST1 CCNE1 ITGAM
RABGGTB KRT14 RGS13 BUD31 SFTPD ARHGEF2 HCK S100A2 CDSN F2RL1 TUBA4A HOXD1 ABCC1 CCL19 CYB5A WDR47 PPP1R15A INHBA RGS20 CD40 H2AC8 C1D PMAIP1 SULF1
